MYL9
Homo sapiens, Harmonizome dataset LINCS L1000 CMAP CRISPR Knockout Consensus Signatures

myosin, light chain 9, regulatory. Myosin, a structural component of muscle, consists of two heavy chains and four light chains. The protein encoded by this gene is a myosin light chain that may regulate muscle contraction by modulating the ATPase activity of myosin heads. The encoded protein binds calcium and is activated by myosin light chain kinase. Two transcript variants encoding different isoforms have been found for this gene. [provided by RefSeq, Jul 2008] (NCBI Entrez Gene Database, 10398)

Link: https://ncbi.nlm.nih.gov/gene/10398
Set type: gene perturbation
Association: gene-gene associations by differential expression of gene A following perturbation of gene B
Measurement: gene expression by L1000 assay

Increased expression (249):
HSPA1A, TFPI2, ZNF395, GNG11, TGFBI, LIMCH1, GRIA2, CYP1B1, CLU, HMOX1, SLC30A1, ACADVL, PMP22, CD40, FKBP11, RND3, BMP4, SAT1, VEGFA, LUM, ARNT2, TBX3, CFB, IGFBP6, NPY1R,
CCDC92, CFD, PXN, DOCK9, FAM13A, FNDC3B, AKR1C2, DST, OPN3, DUSP6, SORBS2, DCLK1, RTN4, CCN3, BTG1, GPRC5A, JAG1, FIS1, ABHD6, SPOCK1, PLOD2, STAB1, COG7, CCL2, BMP2,
FKBP4, RUNX1T1, ADH1B, PON2, AHR, MET, TUBB6, COL4A5, CHAC1, RTN1, GALNT7, REG3A, IPO13, STC2, AKR1C1, PLK2, RBBP6, TPST2, HTATIP2, TIMM22, ITPR3, MAF, RIN2, IRS2, CLGN,
ZBTB38, NNMT, ZMIZ1, TCIRG1, DEGS1, TPD52, RNASE1, KLF11, KANK1, PRTN3, ITGAV, PLAAT3, TGM2, SERPINA1, CLEC3B, ARID4B, MAFB, CYTH1, UPF3A, TOX3, RUNX3, CAV2, PXDC1, TM4SF1, BASP1,
AKAP9, EPB41L3, TCIM, MKNK1, H2BC5, CAV1, ELANE, CTBP2, HOXD1, KCNS3, PIR, LUC7L3, GLIPR1, CRIP1, DNAJC2, S100A11, KRT7, FBN2, QSOX1, SSBP2, RSRC2, SLC29A1, SEMA3C, CAPN2, DKFZP586I1420,
GRB7, KRT81, SLC38A1, MPDZ, TSPO, NAXD, CHN1, TNFSF10, KIAA0930, TBC1D9, SEPTIN10, ID1, TRIO, ACVR1, CARD10, TPD52L1, CD46, REG1A, ZBTB18, CTSL, PSAP, VAMP8, PRPF40A, PDLIM4, USP47,
GNG12, PLXND1, SLC75A1, CXCL2, CYP2C8, GEMIN4, ZBTB35, GALNT2, CD302, MCOLN1, JAK1, LY75, KYNU, MIR22HG, MLLT11, ISYNA1, PROCR, MXI1, EFNA1, GRK5, MAT2A, ABCA8, EIF6, OFD1, NAV2,
TP53BP2, SQSTM1, ADGRG2, TNFRSF25, ANGPTL4, CFH, NTS, EMP3, GATA3, DNAJC12, TASOR2, GREM1, MAN2C1, ADIRF, EFEMP1, SMARCA2, ACKR3, RABEP2, CSRP1, ZFAND5, ADGRL4, EIF5B, PARP12, GNA11, NTRK2,
SKIC2, C4BPA, NEFH, PTN, GLCE, EZR, KCNK3, KMT5B, ANXA4, COMT, HSPA4, NVL, IKBKE, STAT6, ANXA1, OAZ3, FZD10, DNMT1, MT1G, LYST, DUSP5, AUP1, TENT4A, PDE10A, ALB,
ODC1, JCHAIN, RAB9A, NELL2, CD55, ABCC3, SCAF11, FGFR2, HSPH1, CD63, GBA1LP, DAXX, STK39, LRRFIP1, ENPP4, NFE2L1, ARL6IP5, PLSCR3, RANBP2, CPT1A, PSCA, RNH1, GOLGA8A, IL11

Decreased expression (250):
ATP6V1D, PROM1, LCP1, DLK1, SELL, SKIC8, NEBL, AK4, LAMP5, GSTM3, CETN2, PEG3, FABP7, HOPX, ZW10, BAX, THYN1, HBB, DLST, IDH2, IFT52, SPON1, CHKB, ASCL1, SNX7,
PPP2R3C, DHRS2, PSMD10, CLDN10, LMNB1, EMX2, SPARC, PODXL, XPO7, RASGRP1, MARCKSL1, NFATC3, ALDH5A1, NSG1, SPRY1, CA2, TIMM9, ASRGL1, ATP9A, SCNN1A, CADM1, MAMLD1, GLO1, OXA1L, IMPA2,
RGS10, RUBCNL, UGCG, CEMIP, TYRP1, EGR3, IFITM2, SORL1, SLC2A10, GREB1, RNASET2, HAUS4, SLC27A2, NUSAP1, EXOC5, CD200, WWC1, PCSK1N, CPVL, ALDH6A1, PMP2, SPINK5, CX3CL1, TAF9B, COL18A1,
FGFR3, CSRP3, HYOU1, ERG28, EEF1A2, ERH, COL9A3, COPS4, SLC2A4RG, DOK5, KYAT3, LAPTM5, RBM3, SLPI, BCL2A1, ANXA6, HS2ST1, IVNS1ABP, ESD, ELAVL1, AQP4, TSPAN13, TMSB15A, ID4, IL1B,
TPM4, POLB, OXTR, KLK6, GID8, NUDT21, SLC6A14, CD44, PRKD1, SUMO3, PLLP, CCN2, QPRT, GMFG, PKIG, SOBP, FOXG1, MUC16, TYMS, PRIM1, RBBP4, FTO, CXCR4, MOXD1, GSTO1,
RPL36, MSMO1, PDLIM2, FGFR4, RPA3, XIC, ADAT1, PIGP, BANK1, SNX10, MUC5B, POLE2, PNMA2, LEF1, SCD, GYPC, CDKN1B, LTA4H, CD59, TREM1, SIRT3, TCF21, B3GNT2, HNRNPA0, EIF3M,
COMMD10, CDH1, ARID4A, SNRPD2, PCLAF, ANOS1, NPM3, GINS2, HSDL2, PRDX2, F8, CDH3, PADI2, MRPL39, SUB1, EIF3K, FCER1A, OLR1, MNAT1, FUT8, SIPA1L1, SCAMP1, CSE1L, MDH1, NES,
EDN1, MAGT1, ACTA2, RNF144A, IFITM3, KLK10, GPHN, ALOX5AP, GOLT1B, RCN2, RNASE6, PLP1, MRPL19, GEMIN2, RRAGD, LMAN1, ESRP1, HILPDA, IGFBP5, RCAN1, CCNC, KRT1, PRR5L, NUCB2, NUP37,
CEL, PTPRZ1, S100B, BTK, DRG1, TMED9, RER1, BBOX1, SLC15A2, DPYSL3, AEBP1, TLE4, IQGAP2, CDH6, PRKAG1, RNF130, PHLDA1, TIMP3, CCNB1IP1, KLK8, ALDOC, HACD1, CDCA4, SRP54, GLTP,
PRPF4, RRM2, DIDO1, ASH2L, DIO2, PITX3, NQO2, AKR7A2, DNTT, FOXC1, THBS2, EPAS1, MPPED2, TAF15, NFAT5, HERC5, ZDHHC4, RPP40, VPS35, DET1, ITGA4, DEFB1, TGFBR2, SLC35E1, DMAC2L
